# CPC012 A549 24H-vorinostat-10.0

Organism: Homo sapiens
Source: Enrichr library LINCS L1000 Chem Pert
Set type: genes differentially expressed after treatment with a drug or compound
Resource: https://clue.io/

Up-regulated or higher (90):
FOSL2, FRS2, P4HA2, NRF1, BCL6, SLC11A2, LHFPL6, CCND2, NRTN, FN1, ABCB6, TRIM2, COL18A1, CCNA1, DST, NOTCH1, ATP6V0E1, JAK3, CSAD, CCKBR, CLASP2, KDM4C, AKR1C2, CA5BP1, TCP10L3,
DNAJC7, PMEPA1, GADD45B, GHR, FBXO24, CIB2, KATNA1, BBIP1, APBB2, CACNA1D, THRA, BMP3, ANGEL2, IL1R1, DOCK2, ALAS1, GOLGA1, KDM6A, DLEC1, ELP4, CORO1A, EI24, ITGB3, COL6A3, GOSR2,
ARHGDIA, SDHAF3, DNAJC15, PKP3, ITGA4, CCNA2, PLEKHM1, DSN1, OLFML2B, COL1A1, MAP3K4, C10orf95, VCAM1, C9ORF38, FBXO42, PAGR1, ANXA11, DHRS12, ACTR1A, IL17RC, FPGS, PBX1, VAMP2, CDKN2A, HRH4,
GULP1, NRSN2, RAB11FIP2, ZNF586, SNX6, CAPN10, AHCYL2, ACRV1, DICER1, RAB3GAP2, ZNF287, ANP32A, NUSAP1, FGFR4, FSHB

Down-regulated or lower (89):
DSP, CCL5, RFX5, MVB12B, ERLIN1, B3GNT3, NPY4R, DAXX, ADGRE3, ELK4, OGT, SLC25A46, BIRC3, DIRAS3, PKLR, DEGS1, CLINT1, CCDC81, JMJD7, PCLAF, ATP6V1D, HSPA9, BSPRY, FBXO11, STAT5B,
CD81, COA1, NALF2, UBE2L6, MYO1F, ARAP2, AAK1, PRKCI, BLCAP, AP1M2, DENR, SINHCAF, BMP5, AASDHPPT, EP300, AIMP2, CRYBB1, AKT1, EIF4B, HNRNPA3P1, PRR15L, XBP1, PUS7L, ADD3, DNTTIP2,
BLK, TOP2A, EHMT1, TIMM9, BTBD3, ADGRE5, SH3BP5, BBS4, AQP8, BCKDK, ADAM28, STX1A, ALX3, CLN3, UBE3B, CUL9, GABRR2, USP14, EAF2, EMX1, CTNS, GAS2, ASCL1, GAPDH, CASKIN2,
GYS1, JPT2, CDC14B, TOX4, FOXD2, BMP6, B3GALT1, CDHR1, CHD3, ANKRD12, BCR, PRDX6, GAS7, POP4
